Gene set: PIPOX
Organism: Homo sapiens
Source: Harmonizome dataset CM4AI KOLF21J CRISPRi Gene Perturbation Atlas
Set type: gene perturbation
Association: gene-gene perturbation associations by differential expression of gene A following perturbation of gene B
Measurement: gene expression by RNA-seq
pipecolic acid oxidase.  (NCBI Entrez Gene Database, 51268)

Increased expression (245):
GPR150, PTGER3, C17orf78, FMOD, LRRC55, SLCO2B1, SLC39A4, TBX10, TGM3, WDR93, LRRC73, MYBPC1, STARD6, NAT16, CALHM2, EXOC3L1, STX11, DUXB, WNT9B, SPAG6, MPIG6B, MEIS1, UPK3A, PODNL1, SPTBN5,
LGALS4, ENPP6, OR10A2, HLCS, PGBDF, TEX13B, SIGLECL1, FGF23, CX3CL1, SLC6A7, NANOS3, VTN, MS4A4A, SLC26A4, ZNF75A, GJB3, DRGX, S100A5, NPIPA8, TAS2R19, ATP1A4, ITIH4, RTP4, IL18R1, TMEM71,
RPL3L, SFTPB, HBA1, LRG1, GYPB, GPR26, TLDC2, PTGFR, NOTUM, TDO2, TMPRSS11A, CIMIP2B, CLDN16, TCERG1L, SPATA31C2, SPRR2F, ANO6, ASB9, SPATA22, SAXO3, HTR3B, ALDOB, GIPC3, ERO1B, PNMA6F,
SMIM35, IHO1, SEPTIN12, H2BC3, CCN6, DEPP1, LBHD2, GOLGA6L7, GDF9, TAS1R1, CDX2, FOXD4, ELAVL4, NDUFS1, ARHGDIB, SLC22A16, SYCP2, P2RY2, GJA9, PRB2, IFIT2, PCDHB12, FGFBP1, CLEC17A, S100G,
APOBEC4, PDE1B, SCRT1, CXCL16, HPR, GHSR, TMPRSS11F, LST1, HSD17B13, BTNL2, QNG1, SCML4, MAP3K19, SLC32A1, WFDC9, HPX, TPSB2, SLC6A12, EBLN1, CST7, PAGE2B, TBC1D26, RAB39B, CIDEA, CMTM5,
TBPL2, MORC1, MYF6, VAV1, AKR1B15, P2RY13, TEKT1, C20orf144, RBBP8NL, EFCAB12, FOXF1, TSPAN19, LMAN1L, POU4F1, KCNA2, PCDHAC2, ETV3L, C22orf31, RGS4, SOSTDC1, KLK4, PRR35, OCM, LY96, ITGB3,
SLC17A8, EPHA3, HTR1B, SPHKAP, NT5C1B, SPAG11A, NXF3, RASGRF1, ZBED6, ZC2HC1B, SNX19, PSTPIP1, GRAP2, OR51I2, SZT2, ASCL2, TEX36, MYOZ2, ASAH2, GCM1, PXT1, NPAS4, IL37, RERGL, LHX1,
TPRX1, EN1, SPDEF, APOL6, TRAF3IP3, NLRP7, FCHO1, SMYD2, SCUBE3, PEG10, ADRM1, NR1H3, PRLR, RBBP8, TBXA2R, ATP1B3, SHCBP1L, TGFBR1, STK26, RBM7, PLIN2, HSP90AA1, KDM8, NELL1, CACYBP,
NLRP14, SLC9A7, SLC10A4, DPM2, DAB2, TLN2, CLTC, APOE, ATP8B3, PSRC1, PIK3CB, LPAR3, TMEM106B, CCNC, ZC3H4, TACSTD2, DNMT1, MSANTD4, SMARCA4, VTA1, NAB1, CLCN2, EIF2B5, C2, REPS2,
PSIP1, CCNE2, ECI2, FXYD1, ASB1, SNRPB, UNC13A, SARM1, CD70, CCDC57, MAST3, SOWAHC, DPP7, TDRD7, FAM174A, PACC1, CFAP91, PLAT, ANK1, PDCD10

Decreased expression (123):
- PRB3 (proline rich protein BstNI subfamily 3)
- HRH3 (histamine receptor H3)
- ZNF230 (zinc finger protein 230)
- EPHB2 (EPH receptor B2)
- BBS5 (Bardet-Biedl syndrome 5)
- FGF4 (fibroblast growth factor 4)
- ACRBP (acrosin binding protein)
- C10orf67 (chromosome 10 open reading frame 67)
- TMEM88 (transmembrane protein 88)
- DNAH8 (dynein axonemal heavy chain 8)
- KCNK15 (potassium two pore domain channel subfamily K member 15)
- SLC8A3 (solute carrier family 8 member A3)
- NRGN (neurogranin)
- ASL (argininosuccinate lyase)
- SPARCL1 (SPARC like 1)
- CALML6 (calmodulin like 6)
- FRS3 (fibroblast growth factor receptor substrate 3)
- NWD1 (NACHT and WD repeat domain containing 1)
- CFAP90 (cilia and flagella associated protein 90)
- LIPH (lipase H)
- GRHL1 (grainyhead like transcription factor 1)
- ZNF467 (zinc finger protein 467)
- NCF2 (neutrophil cytosolic factor 2)
- TMEM100 (transmembrane protein 100)
- SLC22A13 (solute carrier family 22 member 13)
- ZMAT3 (zinc finger matrin-type 3)
- SLC23A1 (solute carrier family 23 member 1)
- C11orf86 (chromosome 11 open reading frame 86)
- TNS1 (tensin 1)
- SLC28A2 (solute carrier family 28 member 2)
- SERPINF2 (serpin family F member 2)
- VWA5B1 (von Willebrand factor A domain containing 5B1)
- PRDM16 (PR/SET domain 16)
- PHOSPHO1 (phosphoethanolamine/phosphocholine phosphatase 1)
- BMX (BMX non-receptor tyrosine kinase)
- DPRX (divergent-paired related homeobox)
- PDCD1LG2 (programmed cell death 1 ligand 2)
- ANKRD65 (ankyrin repeat domain 65)
- SYNGR2 (synaptogyrin 2)
- AMIGO1 (adhesion molecule with Ig like domain 1)
- SCML1 (Scm polycomb group protein like 1)
- CFAP126 (cilia and flagella associated protein 126)
- GFAP (glial fibrillary acidic protein)
- ASXL1 (ASXL transcriptional regulator 1)
- HTR3E (5-hydroxytryptamine receptor 3E)
- CASQ1 (calsequestrin 1)
- TMEM132D (transmembrane protein 132D)
- IFFO2 (intermediate filament family orphan 2)
- PCDHGB7 (protocadherin gamma subfamily B, 7)
- FBXL13 (F-box and leucine rich repeat protein 13)
- TMEM258 (transmembrane protein 258)
- ARHGAP25 (Rho GTPase activating protein 25)
- BRD4 (bromodomain containing 4)
- PCGF2 (polycomb group ring finger 2)
- MPLKIP (M-phase specific PLK1 interacting protein)
- TMCO1 (transmembrane and coiled-coil domains 1)
- SNX30 (sorting nexin family member 30)
- GSPT1 (G1 to S phase transition 1)
- WSB2 (WD repeat and SOCS box containing 2)
- DOK4 (docking protein 4)
- ARHGAP12 (Rho GTPase activating protein 12)
- PDCD4 (programmed cell death 4)
- FAM135A (family with sequence similarity 135 member A)
- SACS (sacsin molecular chaperone)
- UBTD1 (ubiquitin domain containing 1)
- PLD6 (phospholipase D family member 6)
- DCDC1 (doublecortin domain containing 1)
- MPZL3 (myelin protein zero like 3)
- MDGA1 (MAM domain containing glycosylphosphatidylinositol anchor 1)
- FAM117B (family with sequence similarity 117 member B)
- RASSF8 (Ras association domain family member 8)
- KAT5 (lysine acetyltransferase 5)
- SAE1 (SUMO1 activating enzyme subunit 1)
- TMEM256 (transmembrane protein 256)
- RASIP1 (Ras interacting protein 1)
- ATP5F1B (ATP synthase F1 subunit beta)
- SLC24A3 (solute carrier family 24 member 3)
- CD81 (CD81 molecule)
- HLA-DRB1 (major histocompatibility complex, class II, DR beta 1)
- MED20 (mediator complex subunit 20)
- PIPOX (pipecolic acid and sarcosine oxidase)
- ATP5MG (ATP synthase membrane subunit g)
- TMEM74 (transmembrane protein 74)
- CDIN1 (CDAN1 interacting nuclease 1)
- ENDOD1 (endonuclease domain containing 1)
- PATL2 (PAT1 homolog 2)
- KCNJ10 (potassium inwardly rectifying channel subfamily J member 10)
- PRPH2 (peripherin 2)
- F3 (coagulation factor III, tissue factor)
- THEMIS2 (thymocyte selection associated family member 2)
- SCX (scleraxis bHLH transcription factor)
- TAF12 (TATA-box binding protein associated factor 12)
- TRIP12 (thyroid hormone receptor interactor 12)
- IGSF5 (immunoglobulin superfamily member 5)
- CLDND2 (claudin domain containing 2)
- MTMR14 (myotubularin related protein 14)
- ZNF619 (zinc finger protein 619)
- DLGAP1 (DLG associated protein 1)
- NSMAF (neutral sphingomyelinase activation associated factor)
- NKIRAS1 (NFKB inhibitor interacting Ras like 1)
- ACTN1 (actinin alpha 1)
- PDE4B (phosphodiesterase 4B)
- RASSF5 (Ras association domain family member 5)
- CDC42BPB (CDC42 binding protein kinase beta)
- MIS18A (MIS18 kinetochore protein A)
- PGAP6 (post-GPI attachment to proteins 6)
- UQCR11 (ubiquinol-cytochrome c reductase, complex III subunit XI)
- CASP3 (caspase 3)
- NDFIP1 (Nedd4 family interacting protein 1)
- FNBP1L (formin binding protein 1 like)
- POLR3E (RNA polymerase III subunit E)
- POLR2L (RNA polymerase II, I and III subunit L)
- TMEM248 (transmembrane protein 248)
- KDM2B (lysine demethylase 2B)
- NPM3 (nucleophosmin/nucleoplasmin 3)
- SAPCD2 (suppressor APC domain containing 2)
- IMPACT (impact RWD domain protein)
- ERCC1 (ERCC excision repair 1, endonuclease non-catalytic subunit)
- PUM1 (pumilio RNA binding family member 1)
- AP2M1 (adaptor related protein complex 2 subunit mu 1)
- PM20D2 (peptidase M20 domain containing 2)
- SLC30A5 (solute carrier family 30 member 5)
- C8orf82 (chromosome 8 open reading frame 82)
